Gene set: Cry2 Fbxl3 Destruction C-Myc GSE89018 1
Species: Mus musculus
Database: Enrichr library RNAseq Automatic GEO Signatures Mouse
Study: GSE89018
Set type: genes differentially expressed between conditions of a GEO RNA-seq study

Up-regulated or higher (250):
Amot, Chst2, Slc38a4, Zdhhc15, Tmem132e, Col7a1, Camk2a, Met, Tmpo, Sox11, Uhrf1, Trp53i11, Arid1a, Nfib, Zc3h7b, Grb10, Plpbp, Epb41l4a, Ctnnd2, Racgap1, Pcp4l1, Psca, Igfbp4, Pik3r3, Cdh17,
Gstcd, Ncoa4-ps, Cmklr1, 2610318N02Rik, Fads2, Ilf2, Tenm3, Kctd12b, Pclaf, Rif1, Pax8, Acp6, Rgs17, Mcm4, Plat, Sulf2, Zic5, Gpc3, Ptprg, Myo18b, Shroom4, Pphln1, Perp, Gjc1, Cbx5,
Pdgfd, Nono, Gm3558, Cthrc1, Dusp14, Tbc1d9, Col4a6, Bst1, Lrp2, Popdc1, Cse1l, Ppil1, 5730507C01Rik, Mcm3, Sprr2g, Slc12a2, Parp1, Neto2, Hunk, Fbxo5, Mycn, Stmn1, Adamts7, 1700048O20Rik, Gypc,
Lamtor3l, Wnt5b, Mboat2, Skp2, Prickle1, Tmod2, Sema3c, Ptpn13, Pcdhga5, Elfn1, Retreg1, Sntg1, Fkbp4, Ccl17, Fads1, Col4a4, Elovl6, Dok5, Eftud2, Npnt, Smtn, Gm10409, Tnmd, Thsd4, Hspb2,
Me2, Mex3a, Stmn2, Grk3, Mcm2, Gm8113, Zfp518b, Lhfpl2, Dchs1, Nkx6-1, Rrm1, Hmgn1, Slf2, GM21967, Zfp125, Tgif2, Mcm7, Shmt1, Tcof1, Kctd12, Ticrr, Dkk3, Col6a1, Nup93, Rnf43,
Epb41, Get1, Lrp8, Bub1b, Rims2, Klhl23, Myo1b, Adamts9, Rrm2, Tfrc, Shroom2, Sobp, Ctps1, Kdm2b, Eya1, Mcm5, Ror2, Fndc1, Fst, Psrc1, Sec16b, Itga3, Nlrp5-ps, Ank, Rbm38,
Cotl1, Tead2, Foxa2, Rims1, Plk4, Ndc1, Nat8l, Dmrta2, Map3k9, Dnmt1, Sema3e, Cdh3, Pcdhb17, Lmnb1, Pkp2, Serpine2, Zic2, AI661453, Rbmxl1, Anks1b, Mcm6, Mtbp, Mapk4, Smarcc1, Dapk1,
Topbp1, Scd1, Ubtf, Ryr3, Crmp1, Map3k14, Zfp618, Gm14403, Map3k20, Rassf5, Nog, Fndc3c1, Actg2, Glis3, Phyhip, Scube3, Ank3, U90926, P2rx7, Slco4a1, Stc2, Hs3st3b1, Kazn, Umps, Ptprz1,
Ezh2, Anln, Prr5, Cds1, Emb, Arhgdib, Cip2a, Rad21, P2ry10b, Senp1, B3gnt5, Eda2r, Rps7, Nsd2, Sh3bgr, Cacna1c, Clcn5, Ctla2a, Cstf2, Pitx2, Spats2, Ripk4, Pde10a, Prkd3, Ezr,
Nup155, Rps6ka1, Ptpre, Tet1, Zic1, Gm3375, Gm2974, Opn4, Stxbp6, Dtx4, Pcna-ps2, Fbln1, Lrrc8d, Dclk3, Zic4, Irs1, Gm3020, Arap2, St8sia2, Slc43a1, Sinhcaf, Osbpl6, Ilf3, Vit, Mybl2

Down-regulated or lower (250):
Adamts12, Adamts2, Agpat3, Als2cl, Anxa4, Ap3d1, Apbb1ip, Apbb2, Asah1, Atf5, Atf6, Atp2a3, Atp8b2, Bgn, Bid, Bmper, Cadm4, Calm3, Casq2, Ccdc80, Ccn4, Ccn5, Cd59a, Cd9, Cdk5r1,
Cdkn2b, Col10a1, Col12a1, Col14a1, Col1a1, Col3a1, Col4a1, Col4a2, Col5a2, Coxfa4l2, Cpt1a, Crip1, Crip2, Ctsl, Cuedc1, Dlg5, Dnajc10, Dock9, Dusp4, Ece1, Efemp1, Eif3j1, Eln, Eml1, Eml2,
Emp2, Eng, Enpp5, Entrep3, Epha3, Eps8, Eps8l2, Ero1a, Esd, Extl3, F11r, Fam20b, Fam219a, Fam8a1, Fbln5, Fkbp14, Fkbp9, Fmod, Fn1, Fndc3b, Foxl1, Fstl3, Fth1, Fuca2, Gab2,
Garre1, Gata2, Gata3, Ghitm, Ginm1, Gipc2, Gm16867, Gm21451, Gm7993, Gnaq, Gng2, Gns, Gpx3, Grem2, Gstm2, Gsto1, Gulp1, H2-D1, H2-K1, Hdx, Hid1, Hoxa9, Hoxc4, Hoxc5, Hoxc6,
Hoxc8, Hspa12a, Hspb7, Igfbp6, Ikbkg, Il1rl2, Il2rg, Impact, Irx2, Islr, Itga11, Itga7, Itga8, Itgbl1, Itm2b, Itprid2, Jade1, Jam2, Kalrn, Kcnf1, Kif5c, Layn, Lipo3, Tbx1, Lmbrd1,
Loxl2, Loxl4, Lrig1, Lxn, Ly6a, Man2b2, Map3k5, Mapk13, Mapkapk3, Ebf3, Marchf8, Masp1, Mcam, Mfap3l, Mfap5, Mmp23, Mogat2, Mylk, Myo1d, Nbeal1, Ncoa4, Ndn, Nedd9, Nfe2l1, Nfe2l2,
Ngf, Nhs, Niban1, Nkx3-2, Nnmt, Nrp1, Ntf3, Nxph4, Nyap1, Olfml2b, Ostf1, P2rx4, P3h3, P4ha3, Pappa, Papss2, Pax1, Pcdh1, Pcdh11x, Pcdhga7, Pcdhgb2, Pcgf5, Pdk4, Peli2, Pfkp,
Pla2r1, Plac9, Pofut2, Pon3, Prelp, Prex2, Prkab2, Prkacb, Prkar1b, Prr5l, Ptn, Ptprb, Rarres1, Rasa4, Rbms3, Reep3, Ret, Rflnb, Rftn1, Rgs5, Rnf11, Rnf13, Rtl3, Rusc1, Sar1a,
Scamp1, Selp, Septin8, Septin9, Serinc3, Serpinf1, Sgcd, Slc17a9, Slc2a10, Slc2a13, Slc35f5, Slc6a6, Slc7a3, Smoc1, Smpdl3a, Sned1, Snrpn, Sparc, Sptbn1, Ssh3, Sting1, Stx2, Stx7, Styx-ps, Susd2,
Susd5, Sync, Synpo2, Tbx20, Tcn2, Thbs1, Thbs2, Thy1, Timp2, Tln2, Tmem119, Tmem167b, Tmem33, Tmem88, Tmtc1, Tnni3k, Ttll7, Tuba4a, Twist2, Vezf1, Washc4, Wwp1, Zbtb4, Zfp182, Zfp747l1
